Organism: Homo sapiens
Source: CM4AI KOLF21J CRISPRi Gene Perturbation Atlas, Harmonizome

Up-regulated genes (209):
SLC28A3, CRACR2B, LZTR1, WFDC8, MEOX1, KAT6A, MPC2, AFTPH, ALKAL1, FCRLB, ADH4, UBR7, CD52, TRPM1, LOC124906010, MINDY4B, F5, IFT70A, ABCA8, UBE2U, CIROP, OR4D1, HLA-DPA1, LRRC43, ARL5C,
SPATA25, SOD3, SLC32A1, MCM10, GTF3C5, SLC9A6, SPMIP10, DERL1, FKBP6, GABRA5, GSTM2, CCNP, LMNTD2, EFCC1, NPIPA7, MARCHF10, PRCD, MLIP, ODAD2, CD68, NPFF, SPACDR, KCNA2, LINC02798, HSD17B1,
AQP5, SYTL5, CIB2, CYP21A2, IBSP, PRDM6, COL20A1, PCDHB10, MAPK8IP2, ERVW-1, STAU1, CIBAR2, UNC5CL, MEF2B, ZFHX2, TNFAIP6, CFAP54, BSND, DRC12, LAIR1, OTOP2, EFCAB12, CES4A, OTOF, SAMD15,
SLA, CCL27, RUNX3, CD22, HHAT, C10orf67, RAB3IL1, CCDC198, ALG6, BPIFB1, CD248, PCDHGA5, TEX48, TXLNG, SIM1, CRYBA1, ARSH, ALOXE3, NAA25, PEX12, TXK, CPT1B, SLC6A20, KCNE1, ALPG,
G6PD, ALK, B4GALT2, EPHA10, ART1, SLC5A11, AKAP14, TEX53, PON1, SCRT2, WWP2, CTDSP1, ITGB6, IPCEF1, GCNT3, CDH23, FIGNL2, COL19A1, TMEM215, HP, PCDH12, NPBWR1, RASA4B, CCDC85B, FAM133A,
CLIP4, CTRL, MANBA, PSPN, EYA2, SPATA31H1, CFAP206, FUCA1, CCDC175, WNT5A, PPFIA1, C1QTNF6, RGS11, ALPK3, FXYD2, POTEI, GATA1, LY6G6D, ASGR2, TMEM238L, RSPH14, C9orf57, ANXA9, AIPL1, DRICH1,
CFAP53, NPIPA2, COASY, STOML1, SEMA3G, TNFAIP8L2-SCNM1, USP1, OR2A42, OPN1SW, CACNA1F, PHOSPHO1, TTC22, PITX2, OR2AG2, MESP2, GOLGA8T, MYOC, SMIM22, ANAPC2, NOXO1, OOSP3, HJV, CASQ2, SEMG1, SF3B1,
ENPP3, ZNF600, AJM1, FGD1, TMC8, TTBK1, OR52N5, ESPNL, LDLRAD2, DUS3L, RGS4, BMP5, TGM5, GP1BB, SFTPB, PRR22, ZCCHC18, ZEB2, RGPD3, CDH5, FICD, TDRD6, MRLN, CD274, TAFA3,
ZNF23, TRAPPC13, CNMD, THSD8, PCDHA1, ADPRH, NOTCH2NLR, SLC2A9, BTK

Silenced gene: ZCCHC9
